Organism: Homo sapiens
Source: Harmonizome dataset LINCS L1000 CMAP Signatures of Differentially Expressed Genes for Small Molecules
Set type: small molecule perturbation
Association: gene-small molecule associations by differential expression of gene following small molecule perturbation
Measurement: gene expression by L1000 assay

Increased expression (29):
AQP3, CCNG2, CDKN1A, CXCL14, CYB5A, CYP51A1, DDIT3, DDIT4, DHCR24, DNAJB9, FADS1, FDPS, HMGCS1, IDI1, INSIG1, LDLR, LPIN1, LYZ, MBNL2, MID1IP1, MSMO1, SCD, SDF2L1, SLC7A11, SOX9,
SQLE, TNFAIP6, TSC22D3, VEGFA

Decreased expression (3):
RGS2, SERPINB9, TFPI2

Gene set: BRD-K19181733_-666_HT29_6.0_h_10.0_um
